Organism: Homo sapiens
Source: Harmonizome dataset Tahoe Therapeutics Tahoe 100M Perturbation Atlas
Set type: drug perturbation
Association: gene-drug perturbation associations by differential expression of gene following drug perturbation
Measurement: gene expression by RNA-seq

Increased expression (100):
- ZFP36 (ZFP36 zinc finger CCCH-type)
- SUPT5H (SPT5 homolog, DSIF elongation factor subunit)
- HSPA5 (heat shock protein family A (Hsp70) member 5)
- TM4SF1 (transmembrane 4 L six family member 1)
- HSP90B1 (heat shock protein 90 beta family member 1)
- SPAG9 (sperm associated antigen 9)
- PSMC4 (proteasome 26S subunit, ATPase 4)
- NPM1 (nucleophosmin 1)
- AHNAK (AHNAK nucleoprotein)
- UBC (ubiquitin C)
- NUP98 (nucleoporin 98 and 96 precursor)
- GARS1 (glycyl-tRNA synthetase 1)
- PAF1 (PAF1 component of Paf1/RNA polymerase II complex)
- ZFAND3 (zinc finger AN1-type containing 3)
- NAV2 (neuron navigator 2)
- TXNRD1 (thioredoxin reductase 1)
- CNOT1 (CCR4-NOT transcription complex subunit 1)
- SUCO (SUN domain containing ossification factor)
- CANX (calnexin)
- FXR1 (FMR1 autosomal homolog 1)
- CDK13 (cyclin dependent kinase 13)
- HSP90AB1 (heat shock protein 90 alpha family class B member 1)
- ECT2 (epithelial cell transforming 2)
- ANKRD11 (ankyrin repeat domain 11)
- ZCCHC7 (zinc finger CCHC-type containing 7)
- BRD2 (bromodomain containing 2)
- EEF1A1 (eukaryotic translation elongation factor 1 alpha 1)
- ACTN4 (actinin alpha 4)
- ARIH1 (ariadne RBR E3 ubiquitin protein ligase 1)
- COPA (coat protein complex I subunit alpha)
- UBR4 (ubiquitin protein ligase E3 component n-recognin 4)
- SLC35F3 (solute carrier family 35 member F3)
- DSCAM (DS cell adhesion molecule)
- ATP13A3 (ATPase 13A3)
- CTBP2 (C-terminal binding protein 2)
- MYH9 (myosin heavy chain 9)
- RRM2 (ribonucleotide reductase regulatory subunit M2)
- CARS1 (cysteinyl-tRNA synthetase 1)
- UPP1 (uridine phosphorylase 1)
- ATF6 (activating transcription factor 6)
- PMM2 (phosphomannomutase 2)
- WDR43 (WD repeat domain 43)
- CRY1 (cryptochrome circadian regulator 1)
- IARS1 (isoleucyl-tRNA synthetase 1)
- PTGES2 (prostaglandin E synthase 2)
- THSD4 (thrombospondin type 1 domain containing 4)
- KDM3A (lysine demethylase 3A)
- OGT (O-linked N-acetylglucosamine (GlcNAc) transferase)
- SEC63 (SEC63 protein translocation regulator)
- SAMD4B (sterile alpha motif domain containing 4B)
- HSPA9 (heat shock protein family A (Hsp70) member 9)
- HSPA8 (heat shock protein family A (Hsp70) member 8)
- UAP1 (UDP-N-acetylglucosamine pyrophosphorylase 1)
- MCL1 (MCL1 apoptosis regulator, BCL2 family member)
- ZEB1 (zinc finger E-box binding homeobox 1)
- USP34 (ubiquitin specific peptidase 34)
- COG5 (component of oligomeric golgi complex 5)
- XRCC5 (X-ray repair cross complementing 5)
- EXT1 (exostosin glycosyltransferase 1)
- RLF (RLF zinc finger)
- NUP153 (nucleoporin 153)
- BTAF1 (B-TFIID TATA-box binding protein associated factor 1)
- MACF1 (microtubule actin crosslinking factor 1)
- COPB1 (coat protein complex I subunit beta 1)
- ETS1 (ETS proto-oncogene 1, transcription factor)
- AP2B1 (adaptor related protein complex 2 subunit beta 1)
- TMEM39A (transmembrane protein 39A)
- APP (amyloid beta precursor protein)
- SAMD4A (sterile alpha motif domain containing 4A)
- SMURF2 (SMAD specific E3 ubiquitin protein ligase 2)
- VCL (vinculin)
- CAMTA1 (calmodulin binding transcription activator 1)
- BMP6 (bone morphogenetic protein 6)
- NAA15 (N-alpha-acetyltransferase 15, NatA auxiliary subunit)
- GOLGB1 (golgin B1)
- MARS1 (methionyl-tRNA synthetase 1)
- SPTBN1 (spectrin beta, non-erythrocytic 1)
- FLNA (filamin A)
- SFPQ (splicing factor proline and glutamine rich)
- ATG7 (autophagy related 7)
- DNAJB6 (DnaJ heat shock protein family (Hsp40) member B6)
- SOD2 (superoxide dismutase 2)
- ELOVL5 (ELOVL fatty acid elongase 5)
- MTHFD1L (methylenetetrahydrofolate dehydrogenase (NADP+ dependent) 1 like)
- PUM1 (pumilio RNA binding family member 1)
- PDIA4 (protein disulfide isomerase family A member 4)
- GFPT1 (glutamine--fructose-6-phosphate transaminase 1)
- EIF3H (eukaryotic translation initiation factor 3 subunit H)
- HJURP (Holliday junction recognition protein)
- CTNNA1 (catenin alpha 1)
- EIF3A (eukaryotic translation initiation factor 3 subunit A)
- TARS1 (threonyl-tRNA synthetase 1)
- CRIM1 (cysteine rich transmembrane BMP regulator 1)
- AFDN (afadin, adherens junction formation factor)
- DENND5A (DENN domain containing 5A)
- PLEC (plectin)
- SRSF1 (serine and arginine rich splicing factor 1)
- RPL3 (ribosomal protein L3)
- TRIP12 (thyroid hormone receptor interactor 12)
- KIF5B (kinesin family member 5B)

Decreased expression (100):
- RPS16 (ribosomal protein S16)
- GAPDH (glyceraldehyde-3-phosphate dehydrogenase)
- VIM (vimentin)
- TMSB10 (thymosin beta 10)
- PABPC1 (poly(A) binding protein cytoplasmic 1)
- RPL35A (ribosomal protein L35a)
- MT2A (metallothionein 2A)
- RPLP2 (ribosomal protein lateral stalk subunit P2)
- RPLP0 (ribosomal protein lateral stalk subunit P0)
- PTMA (prothymosin alpha)
- AKAP12 (A-kinase anchoring protein 12)
- RPLP1 (ribosomal protein lateral stalk subunit P1)
- FOSL1 (FOS like 1, AP-1 transcription factor subunit)
- FTL (ferritin light chain)
- S100A6 (S100 calcium binding protein A6)
- ADM (adrenomedullin)
- TMEM123 (transmembrane protein 123)
- S100A10 (S100 calcium binding protein A10)
- RPS19 (ribosomal protein S19)
- SQSTM1 (sequestosome 1)
- DEPP1 (DEPP autophagy regulator 1)
- B2M (beta-2-microglobulin)
- SEPTIN9 (septin 9)
- RPS25 (ribosomal protein S25)
- RPS6 (ribosomal protein S6)
- RPL28 (ribosomal protein L28)
- PHLDA1 (pleckstrin homology like domain family A member 1)
- NUCKS1 (nuclear casein kinase and cyclin dependent kinase substrate 1)
- ANXA2 (annexin A2)
- JMJD1C (jumonji domain containing 1C)
- IFITM3 (interferon induced transmembrane protein 3)
- RPS3 (ribosomal protein S3)
- RPL23 (ribosomal protein L23)
- RPS24 (ribosomal protein S24)
- MED13L (mediator complex subunit 13L)
- KLF6 (KLF transcription factor 6)
- RPS14 (ribosomal protein S14)
- RPL11 (ribosomal protein L11)
- RPL27A (ribosomal protein L27a)
- YBX1 (Y-box binding protein 1)
- RPS5 (ribosomal protein S5)
- RPL12 (ribosomal protein L12)
- RPS8 (ribosomal protein S8)
- HMGA1 (high mobility group AT-hook 1)
- SDK1 (sidekick cell adhesion molecule 1)
- PFN1 (profilin 1)
- CD59 (CD59 molecule (CD59 blood group))
- ZNF292 (zinc finger protein 292)
- SBF2 (SET binding factor 2)
- POLR2L (RNA polymerase II, I and III subunit L)
- RTN4 (reticulon 4)
- TRIO (trio Rho guanine nucleotide exchange factor)
- P4HA1 (prolyl 4-hydroxylase subunit alpha 1)
- KCNQ5 (potassium voltage-gated channel subfamily Q member 5)
- LOC112694756 (uncharaterized LOC112694756)
- TPT1 (tumor protein, translationally-controlled 1)
- KTN1 (kinectin 1)
- BAIAP2L1 (BAR/IMD domain containing adaptor protein 2 like 1)
- CARD18 (caspase recruitment domain family member 18)
- DLG1 (discs large MAGUK scaffold protein 1)
- RHOBTB3 (Rho related BTB domain containing 3)
- RAP1B (RAP1B, member of RAS oncogene family)
- BBX (BBX high mobility group box domain containing)
- UACA (uveal autoantigen with coiled-coil domains and ankyrin repeats)
- WASF2 (WASP family member 2)
- S100A9 (S100 calcium binding protein A9)
- ARHGEF12 (Rho guanine nucleotide exchange factor 12)
- ERRFI1 (ERBB receptor feedback inhibitor 1)
- ACTG1 (actin gamma 1)
- FRMD5 (FERM domain containing 5)
- RPS21 (ribosomal protein S21)
- RPL8 (ribosomal protein L8)
- RPS23 (ribosomal protein S23)
- RPL36 (ribosomal protein L36)
- TSC22D2 (TSC22 domain family member 2)
- LGALS1 (galectin 1)
- UGCG (UDP-glucose ceramide glucosyltransferase)
- RPL36A (ribosomal protein L36a)
- RPS13 (ribosomal protein S13)
- GPRC5A (G protein-coupled receptor class C group 5 member A)
- SERF2 (small EDRK-rich factor 2)
- RPL37A (ribosomal protein L37a)
- SNX14 (sorting nexin 14)
- RACK1 (receptor for activated C kinase 1)
- DEK (DEK proto-oncogene)
- HLA-B (major histocompatibility complex, class I, B)
- SLC16A3 (solute carrier family 16 member 3)
- LDHA (lactate dehydrogenase A)
- ATP5F1E (ATP synthase F1 subunit epsilon)
- PSMA7 (proteasome 20S subunit alpha 7)
- COXFA4L3 (cytochrome c oxidase associated subunit FA4L3)
- RAB7A (RAB7A, member RAS oncogene family)
- RPL32 (ribosomal protein L32)
- IMMP2L (inner mitochondrial membrane peptidase subunit 2)
- RPL31 (ribosomal protein L31)
- RPL34 (ribosomal protein L34)
- LRRFIP1 (LRR binding FLII interacting protein 1)
- ANGPTL4 (angiopoietin like 4)
- NF1 (neurofibromin 1)
- EIF3K (eukaryotic translation initiation factor 3 subunit K)

Gene set: Ouabain (Octahydrate)_PANC-1
Ouabain (Octahydrate) perturbation in PANC-1 cell line (Tahoe Therapeutics)
